# Genes Up-Regulated In Friedreich Ataxia Markers In Blood Of Asymptomatic Genetic Carriers GSE30933

Organism: Mus musculus
Source: Enrichr library HDSigDB Mouse 2021
Set type: gene signatures collected for Huntington's disease research
Resource: https://www.hdinhd.org/

Genes (201):
Spata20, Lmna, Amd1, Ssh1, Adap2, Fyn, Rrbp1, Smpdl3a, Cd14, Lrrc25, Apobr, Rasal1, Clec2f, Marchf1, Cysltr1, Cdc42ep3, Emp1, Id2, Tcirg1, Cacna2d3, Cpeb4, Cyth4, Usf2, Tspan4, Hesx1,
Anxa2, Cep68, Tnfrsf1b, Tia1, Agrn, Pygo2, Lgals1, Trim6, Arhgap30, Slc27a3, Tbc1d2, Pik3r5, Amfr, Cdk5rap3, Slc26a6, Slfn5, Cnn2, Ier5l, Cimap1b, Tymp, Rgs12, Shb, Lpar6, Sdr39u1, Metrnl,
Dpep2, Gstm7, Ppdpf, Entpd6, Jup, Nampt, Scamp2, Avpi1, Dhrs9, Pdpk1, Ubl7, Tagap, Tm6sf1, Fos, Ctnnb1, Ctdsp1, Git2, Cuedc1, Slc25a19, Timp1, Pax8, Rp2, Arhgap27, Atp6v0c, Mpp1,
Dok3, Chst13, Eepd1, Opn3, Lair1, Lgmn, Npl, Phykpl, Grn, Grb2, Pttg1ip, Cfp, Dcph1, Rab3il1, Rassf7, Hps3, Rassf5, Grina, Sft2d3, Cd3g, Slc3a2, Slc67a1, C5ar1, Adora3, Sema4a,
Ehmt1, Wbp1l, Sdsl, Gstm2, Siglecl2, Acot1, Tapbp, Trim12a, Nagk, Cxcr4, Jak1, Btg2, Rela, Ada, Cdk11b, Dusp1, Abhd12, Agap3, Plbd2, Slc37a2, Vrk3, Ppm1k, Crtap, Ccdc112, Dcxr,
Gmpr, Gpr162, Actg1, Ctsl, Dmxl2, Uhmk1, Gna12, Olig1, Anxa5, Birc2, Rps6kb2, Prpf6, Kcna3, Oas2, Mgll, Jaml, Ehd4, Dok2, Ier3, Slc29a3, Pmp22, Numa1, Loxl3, Lsp1, Acot10,
Sf3b1, Pla2g15, Rb1, Pfkfb4, Plxnc1, B4gat1, Plekhb2, Actb, Phactr1, Mdfic, Tmub2, St3gal1, Ucp2, Slc35f6, Csnk1a1, Pask, Zfand6, Irf2bp2, Camkk2, Mertk, Csf3r, Ddx47, Cmklr1, Itgb1, Rassf4,
Galk1, Egr1, Arid3a, Ptprc, Tubb6, Ctsd, Asah1, Dbr1, Mtss1, Cnpy3, Pgam1, Thbs1, Bmp2k, Dusp6, Ip6k2, Slx1b, Alg1, Agpat2, Tob1, Slc43a2, Ifi30, Gpx1, Ddah2, Ccm2, Fgr,
Mmp19

Study: GSE30933
